# GSK3A knockdown 96h HCC515

Organism: Homo sapiens
Source: Enrichr library L1000 Kinase and GPCR Perturbations
Set type: genes differentially expressed after knockdown, knockout, mutation or overexpression of the named gene
Resource: https://clue.io/

Up-regulated or higher (300):
SLC4A8, ENGASE, SLC12A4, CDIP1, PGCKA1, CYSLTR1, IL4R, CYTIP, BCL2, TLX2, SNAP25, IKBKE, ZEB1, SRRD, TSC22D3, ZNF81, CYP2U1, CASKIN2, HP, ALDOC, MAGEA8, IL9R, MFSD6, NOCT, GTF2I,
C14orf93, GPR3, CCNG2, RBBP6, SRC, LOC100134713, GPR135, FGF16, INCENP, SGCB, SEPTIN11, RNF187, ENG, PPP1R7, CFAP46, RGS12, PML, MFGE8, CCDC6, PIN1P1, TRAF4, DIP2A, ULBP1, IL1RAP, ARNT,
PAPSS1, LOC100131532, POLR2A, TBX2, ZNF268, UBE3A, POLM, PLAT, LCMT2, CDK13, STARD5, RASAL2, STRN, AQP1, PRSS1, STEAP4, MAP4, UBQLN4, PPP1R13L, ZNF221, FTSJ1, CCDC22, PTRH2, NDC1, NYX,
LIG3, CRK, SLC35F5, KCNB2, TMA16, GPR173, POLR2J2, EXTL1, PPBPP2, AQP3, INO80D, LRRC32, ZNF780B, TREX2, MEF2A, RPL19, MORC1, AP5Z1, TMA7, GARNL3, ARHGAP24, NUMA1, CRYGA, GRTP1, PLD1,
FGFBP1, ALG8, KAT2A, AANAT, ADAM22, RRN3, NDUFA5, CRHR1, GALNS, OSBPL11, ANKMY2, C5, PFKFB4, NMBR, TM9SF4, ZSWIM1, H2AC4, XBP1, PLK4, PRKAR2A, FBP2, ANKRD26, SATB1, KRT34, PDPR,
GNAT3, PDE6H, DPYSL4, UBC, NCLN, APOC3, TESK2, DISC1, NTN1, PPP1R3D, METTL16, POLR1C, F2, ABCB4, ADGRE1, HHIPL2, EIF4A1, CUX1, PCDHGA11, SENP6, GLT8D2, ADM2, ARK2N, CARTPT, PRR3,
HIPK3, CYTH3, PUS7L, POLR1F, KCND1, TSLIG2, SCN10A, TLR7, NAP1L2, ELP3, CELF1, GSTM1, SPTLC2, MASP1, USP6, KCNK15, POU2F1, RAP2A, WBP4, ARHGEF12, PDE3A, PAK1, KRT19P2, CLUH, RBMS2,
AP4E1, GPC1, KRTAP5-8, HERC4, LINC01711, MED8, NCK2, VPS53, PRKX, IFT20, PITPNA, AFAP1, IER2, KCNC3, PROZ, LGALSL, ZNF638, TAF6, SCRT1, MPP2, PRDX6, LUZP1, TBC1D2, NOL10, ERN1,
S100A2, PKIG, FOXF2, AVPR1A, SAMD4B, VPS26C, MAL, MTERF1, NPDC1, INSL3, PPY2P, SCAND2P, RPL7, CDH4, MCF2, ASB7, MRTFA, CSF2, MTAP, EFNA2, SH2B1, SRSF2, DNASE1L2, ESR2, MLLT10,
TRGV5, FRMD4B, EVPL, CAPN10, TGFBR1, SYK, BTRC, LOC100505870, TAS2R14, F7, NEU2, SATB2, MRM3, TRA2A, ABCF2, ANGPTL8, GABRR1, ZNF205-AS1, HLCS, SMG6, PPT2, FETUB, HINT1, CORIN, SLC34A2,
CDH6, FBXL12, DUSP3, PCM1, CST8, DOP1B, GALNT7, ANKMY1, PILRB, ZNF839, PIGP, CDK10, ARFGAP1, MAPK14, VN1R1, ATP8B1, RECK, IGF1R, CPLANE2, TUBG1, PPIP5K1, FOXN1, EPHA1, SEL1L, LMTK2,
LOC92249, CANT1, SMIM8, ACSL3, LIMA1, OSBPL2, FGF12, SNAPC3, SCRIB, PCDHB17P, GUCY2D, SPRED2, RAB6B, DYNC1I1, DNAH7, EIF2S2, PPAT, DVL2, MCPH1, B3GAT1, CDC14A, RAB28, MAGEB4, EEF1AKMT2, KRT31

Down-regulated or lower (300):
PAQR5, CFAP410, ATXN1, KCNV1, MMP27, FOXM1, PCDHA9, ZNF41, LIPF, TM2D1, DPF1, CASP7, DNAJC8, BAZ2A, SUSD5, SBNO1, MTRF1L, TACC1, THRAP3, MT4, HS3ST3B1, OR2F2, NUP214, TRPM8, RPS15,
C1D, HESX1, GALNT11, SLC25A6, USP19, CIAPIN1, CYP26A1, TAF7L, OCLN, SUPT3H, LOC1720, PICK1, MAP1B, BSN, GDAP1L1, CCDC33, TSPY1, PHF24, LDHAL6B, SARDH, TARDBP, SLC6A5, TRPV5, OR1G1, LFNG,
CCDC85B, LILRB3, LGI1, PSMC1, CD6, HNRNPL, ADAMTS12, CERNA1, AKAP8, EPO, SPICE1, RAVER2, RORC, CRBN, TFEB, SOCS3, SPTLC3, CLN8, KRTAP1-3, DGCR11, PPM1B, IFNA1, RIN1, GRIK4, GRIN2B,
KPLCE, POU6F1, LILRB1, CTSO, CLCN3, GFOD2, FER1L4, USP9Y, PROS1, C1orf21, PDE7B, CEBPA, KCNQ1DN, SEC14L4, SZRD1, METTL9, PPFIA3, WHRN, DCX, VHL, KLHL11, KRT32, IFNA5, OAZ1, FAM135A,
UCHL5, HTR3B, HGFAC, EPN1, BOK, PACRG, CCDC121, LOC646934, SLC13A3, KRT38, GMEB2, PCDHGB6, LRRC23, DSTNP2, RHBDD3, PRRG2, C2orf68, TBC1D15, GPC4, SH3BP1, AGXT, MRPL20, NPR2, TNFRSF10D, MTMR1,
FEM1C, C14ORF56, ZNF80, TBX4, CDX2, ZNF175, CAPN11, CUL3, FBXO40, CHMP6, LAGE3, C3orf36, TMEM238L, SAFB2, BTN2A1, VIP, OR52A1, COL14A1, EPHA5, MYF6, IGHMBP2, ASTN1, SLC22A1, ESR1, MAGEB3,
KIF21B, NPAS1, GPR31, SLC4A7, GRIP1, DTYMK, TRAF3IP3, LOC730227, PMF1, FLI1, LOC729799, TH, TPPP, CMKLR2, PLA2R1, CSRP1, CCDC106, UQCR10, PMFBP1, PPP2CB, GAP43, BCAR3, RNF41, CYP2C19, RAD21L1,
IGH, PQBP1, NSFL1C, SLC5A6, MYL10, CDHR1, KRTAP9-9, FSCN2, LOC145678, MYO5A, PCSK2, UCP3, FAM234B, LOC57399, CCZ1, MYOZ1, TRD, FNDC4, LOC100128640, DUSP4, DDR1, COPS8, VGLL4, ADAM18, CACNA1I,
MOB1A, FGR, ART3, DDX47, IL20RA, METTL2B, ADCY10, UBE2L6, PRLR, EVX1, TFIP11, VENTXP1, MATN1, IL23A, CYLC1, OCM2, PTPN22, TAL1, PHLPP2, SERGEF, FBXO24, IFNA16, VPS4A, PRR4, KIFAP3,
CLCA3P, WDR7, NTSR1, NPC1L1, NUP50, DAPP1, BCAS2, PDX1, ZNF157, RGR, OGFR, SNAPC2, DSG2, LINC00837, ARFIP2, PTPN14, SP3P, PART1, AMELY, FMO6P, KLRF1, NSG2, ADAMTS20, UBXN4, KALRN,
CNGB3, OR10C1, CLDN6, FAM224A, ATP8B3, NT5E, CDSN, CASP5, LGSN, LILRB2, DDX52, TPMT, PI4K2A, LGALS9, USP29, SLC26A10P, CARM1, NDUFA9, OR2H2, DNASE1L1, HAND2, BEAN1, ACVR1B, PIAS1, HOXB8,
CMKLR1, CD84, SPRY2, PCDH11X, ADAM20, MAP4K3, SLC25A31, ZNF180, UNC93A, TPM3, OR12D3, NOP16, SUOX, SEC14L1, KRTAP4-7, DNA2, MED27, ADAMTS8, SEMG2, LACTB2, MELTF, ADRB1, TCL6, MTMR7, LRRC3
